Organism: Homo sapiens
Source: Harmonizome dataset GEO Signatures of Differentially Expressed Genes for Viral Infections
Set type: virus perturbation
Association: gene-virus associations by differential expression of gene following viral infection
Measurement: gene expression by microarray

Increased expression (300):
USP28, HNRNPA1, EIF2A, CEBPB, GADD45A, RNMT, RSRC2, ZNF655, XBP1, KDM5B, MSANTD3, CEBPG, SAMD9L, SLC71A1, IL4R, CCDC73, GCA, GRB10, TYW5, CLDN1, B4GALT5, DUSP5, CCDC93, FBN2, NEK4,
RC3H1, TDRD7, SDCBP, IFIT2, ZC3HAV1, RND3, YME1L1, ZNF473, ZNF670, GABARAPL1, AKR1B1, AJUBA, TIPARP, ACVR1, BRAF, IER5, TOM1L1, YY1AP1, RTN4, PAN2, GPBP1, CREBRF, STAT5A, SOD2, OR2AK2,
NEDD1, ATOSA, IFT56, NR4A2, NAV2, IGDCC4, ZNF207, EIF1, SAV1, RND1, QKI, DNAJB9, SLC31A2, RSAD2, LOC401317, ZNF274, RPS6KC1, GBP2, ZNF22, NFKBIZ, CXCL3, APOL6, LAMB3, WDR26, RBM5,
PPA1, EIF5, WDR75, ADPRM, FRMD6, TNFAIP3, CCL20, RSPRY1, ELF2, RIGI, CSRP2, CMPK2, EFNA1, SP110, TRIM38, ZC3H12C, PRPF39, OSBPL2, IGKV1OR2-108, PI3, RB1CC1, CD55, LCN2, USP10, ZNF280C,
TFG, ZNF561, WTAP, NR0B1, SLC30A7, RPS27, BCL10, GOLGB1, LGALS8, IL15RA, SAMHD1, SPRY2, IRF9, KRT34, MIMS1, CCL5, LOC283278, UAP1, RNF19B, SNW1, HSPBAP1, APLF, WARS1, FYN, MATN1-AS1,
CLIP4, POC5, AEN, HELB, CXCR4, LACC1, TENT5A, RRAGC, FGF2, SLC2A13, HAND1, TNC, HELZ, BANK1, NKAP, CEP135, NMI, ATF4, RING1, SAT1, NUFIP2, PMAIP1, ZBTB10, CREB5, PPP2R3A,
NAV3, SYNPO2, UBAP1, JAK2, TRIM26, LRIG3, MTO1, FBXW12, CHORDC1, TUT7, CCDC50, TSC22D2, RAB9A, PLK2, PIBF1, ENPP2, SNORA21, TRIM21, IFIT3, EPRS1, CCDC117, SOX13, JUN, SRPK2, NFX1,
SAMD9, IFNGR2, CDKN2C, DUSP10, IARS1, ASAP1, TAF7, CLINT1, HIPK3, HERPUD1, CXCL10, PPP2R2A, USP42, IFI44L, FGD6, SRRM1, VPS16, SERTAD2, DDX60, TARS1, PARP9, FOXA1, SYNPO, PDP1, ZC3H11D,
ARHGEF28, DICER1, B2M, TUFT1, SDK1, IER3, VIM, IRF1, KLHL35, DDX47, STK24, ETS1, CWC22, RBMS2, CDC27, ASH1L-AS1, UTY, TMEM140, GLCCI1, GBP1, IFIT5, DDX21, IFIH1, KIAA1217, RPTN,
CARINH, COL16A1, RBMS1, IL6ST, RAB5A, MAPK1IP1L, RGL2, TSG101, BTG3, BRD2, CCL4, SH3GLB1, SNRK, FAM219A, SGMS1, NR1D2, MX1, CDK7, HNRNPH3, PTGS2, UCN2, ADAM17, RLIM, RFC1, USP18,
NFE2L1, RAPH1, CCN1, RIPK2, CACNB1, TMEM38B, HLA-F, ZNF574, ACTN2, SINHCAF, ZNF827, GABPB1, NCK1, DDX3Y, HLA-A, PRKCB, NEDD9, ERRFI1, ZNF432, MAFF, PLCB4, RPAP1, IBTK, BNIP3, TMEM47,
IL15, IGHV7-81, PRDM1, FAM226B, IL7R, ADAR, SYT1, EGOT, ATXN7, TAP1, PRKD3, EPPK1, ZNF747, POGLUT1, LIG4, CXXC4, TAF1D, ETNK1, FEM1C, CREB1, IFITM1, INTS4P1, CLK4, N4BP1, TMEM252

Decreased expression (300):
EEF1AKMT3, GNA12, GET1, CALML4, KLHL36, PSMD12, GCLM, NDFIP1, ALG6, ATXN10, NIPSNAP1, IFT57, ZWILCH, MRPL51, NME1, HSPE1, SNX18, CENPM, PWP1, GATD3, BST1, TUBA3D, TPRKB, HAGH, RCN2,
PSMC3IP, BUB3, ITGAE, TMEM126A, CHCHD3, HSP90AA1, COX14, DYNLL1, NDUFS2, SLC25A5, VPS25, HEBP2, CDKN3, COX16, PPME1, RPL22, UPF3A, MRPL36, MDH2, ASB9, PCBD2, UBE2Q2, MTCH2, FBXL4, PTGES3,
FGG, CYREN, NUSAP1, NLN, PTDSS1, CKS1B, RPA2, SETD7, LTA4H, CETN2, JAGN1, EMC3, PTGFRN, AKIP1, AR, NSMCE1, C18orf32, NUCKS1, POLE4, VTI1B, SUMO3, RHOBTB3, KCNJ6, NIPSNAP2, HMMR,
HACD3, HDDC3, TTC5, H2AZ1, POLE3, ABCG2, WDR3, MBOAT2, TUBA1B, CYSTM1, ANXA1, CNN2, TXNDC5, PRPS2, KPNA3, ELAVL1, XRCC5, TK1, GSS, KIF9, UNG, PNPO, DPY30, ATIC, CCNA2,
RAB26, GGCX, HMBS, C15orf61, DRG1, EID1, EBPL, NPC1L1, MORF4L1, UFD1, HAT1, PHACTR2, ATP5F1B, MFF, DDB2, UQCC4, ASB13, SET, ELAC2, CHPT1, PEX11B, MMP7, PAPSS2, GSTM1, KATNBL1,
AHCY, ORMDL2, SLC45A4, PPIL3, MRPL15, VPS4A, ZIC2, TM4SF4, TXNDC15, CDCA7L, CERS6, POLR2G, GMCL1, HMGB1, TUBGCP5, PA2G4, ZMAT3, LDHB, TCAIM, COPS6, FAM117B, RPL3, PARK7, MRPL48, SKIC8,
NMRAL1, PSMB6, PRIM1, REEP5, CBX5, PIGP, CYFIP2, TMEM147, SH3BGRL, CREBL2, TM4SF18, JTB, DDIT4L, CDK1, TSLIG3C, RAB40B, FDFT1, MRPS35, PFKM, TECPR1, NDUFAB1, GOT2, VBP1, RFLNB, SORD,
HINT1, POP7, SLC25A19, HDAC3, PGAP3, BEND3, HOXB7, TTC19, RNASEH2A, PSMC5, FAM220A, ANP32E, CRAT, CHMP2A, PLS1, CENPH, CERK, GLA, AVEN, MAP3K21, LOC284219, MYO5C, SEPHS2, OGFOD3, NFATC2IP,
STOML2, MIMS2, SNAPC5, UFC1, DHFR, LYPLAL1, DTYMK, CYB5D2, NQO1, DEMA1, UBE2C, TMEM230, TOMM5, HSBP1, MGST1, DUT, C12orf75, ERG28, SDHA, GLO1, C14orf132, SHKBP1, SNAPIN, TGFBI, BEX3,
CD63, CPNE3, SAAL1, ALDH3A2, BICC1, PCYOX1, CACYBP, TROAP, HPGD, DAD1, NUP107, F11R, AKR1A1, TMBIM4, TBCB, ARL6IP5, ARPC3, CXXC5, EPHB4, UBE2N, PGRMC1, ABCD3, MRPL40, SCRN2, PBX1,
TSPAN6, ANP32A, COL5A2, L2HGDH, ATP5MJ, CSDE1, EEF2K, VPS41, TRIOBP, GABRB3, CSNK2B, NDUFB4, RPA3, PHF19, HSD17B11, PRTFDC1, ACADM, LAMTOR1, ERP29, TMED3, PDCD2L, ATP5ME, CA12, FAM234A, RTRAF,
LGTN, SPICE1, PRKAR2A, CDCA3, RAB5IF, CAMK2N1, RASSF2, TXNDC12, SEC11A, ZNF580, PSMB4, LONRF2, PGAP4, RASSF6, PFN2, ATP5MK, KIAA0485, PCLAF, MRPL11, AURKB, COPS7A, HINT2, SERBP1, DIP2C, REEP2

Set: hMPV_72Hour_18234263_GSE8961
Study: GSE8961
Link: http://www.ncbi.nlm.nih.gov/geo/query/acc.cgi?acc=GSE8961
